Organism: Homo sapiens
Source: Harmonizome dataset CM4AI KOLF21J CRISPRi Gene Perturbation Atlas
Set type: gene perturbation
Association: gene-gene perturbation associations by differential expression of gene A following perturbation of gene B
Measurement: gene expression by RNA-seq

Increased expression (260):
COL4A3, FOXA2, ELMO3, HES3, PGBDF, CASP4, IQCJ, ZBTB42, SLC25A41, APLN, GJB2, AADACL4, DCAF4L1, MAGEA4, TRIM17, INHBB, FGF22, CARD18, MAP3K7CL, CDH6, RXFP1, ACTG2, SLC46A3, HEATR9, TMEM176B,
NXPH3, LRRC55, ARHGAP30, B3GNT3, MMP20, SLC37A2, CYP26A1, MPZ, TMC2, CHRNB3, LVRN, CHRNA10, UPP2, TIE1, MAGED4, SMC1B, TTLL9, OLIG1, CEP295NL, TNFSF13, SUSD2, ASMT, CXCL2, RAPSN, TDRD6,
LCN10, KCNIP2, EHBP1L1, CNDP1, CIMAP2, BDKRB2, SPATA22, OR51M1, BHLHE41, KCND3, ATP4B, C15orf62, PRDM7, C4orf50, CLVS1, CCDC42, RPSA, VN1R1, RIPK4, DNAAF19, CFAP97D2, SPAAR, IQCN, GSTT4, C1QTNF12,
CFAP300, CBLIF, TENT5C, PCDHGA9, LAT, CNGA4, VCX3B, ZBTB12, IRF7, TFPI, PCDHB13, ARL5C, MAP1LC3C, PCDHA8, RNASE4, CPED1, TCP11L2, KLHL35, PYDC1, CHRD, CYP2F1, EXOC3L2, FAM186A, SH3TC2, MIA,
CCDC92, VASH1, HCN2, AMHR2, COL6A3, FCGR2A, THPO, MYT1L, CAMK1G, EFCC1, DAW1, DES, SMIM22, LRRC3, HS3ST6, TPPP3, COL9A2, GAGE10, KRT17, KRT14, FCN3, MMP3, GH2, AMER2, CYP2D6,
CAMK2B, MYL12B, AGR2, PRSS50, SHOX2, CDC20B, ADAM8, C11orf16, TNNI3K, KLK12, PCDHGA7, IFITM5, PLEKHN1, SIAH3, INHA, SLC31A2, GET4, POF1B, LRRC15, SV2C, HCRT, CFAP47, KLK5, C20orf144, CRYBB1,
PPP1R14C, ZNF488, OPTC, WNT5A, RSPH10B2, MMP12, LTB4R, TRAF3IP3, ZFYVE19, ANXA9, CHRDL2, AOC2, RSPH9, MADCAM1, RDH10, GCNT3, GOLGA8H, DKK2, MEPE, BTBD18, ASCL5, MSANTD1, NELL1, KCNJ12, CHAD,
TICAM1, LDLRAD2, GFY, ARL6IP6, MAGEL2, TMEM45B, THEM6, TTC36, RGPD5, RAB3B, H3-3A, ZNF670, SCLY, CMYA5, ESS2, RPS19, SOCS3, GLIPR2, LIPT1, BOLA1, CCNG2, HBP1, IFNGR1, PRXL2A, EHBP1,
CTSL, FSAF1, SYT4, STX1A, GPS2, BLCAP, PABPC5, RBM33, RNF11, SREK1IP1, RBM23, ZNF74, SYCP2L, C12orf57, UQCRFS1, DYNC2I1, ATXN7, SPTSSB, PMVK, ISCU, EDRF1, KLHL3, PTPN12, AKR1A1, TAPBP,
NOP2, TIMELESS, TMEM232, TUBGCP3, C11orf98, CCDC8, ZNF512, B3GNT5, PLK1, ANXA5, ZNF496, DFFB, GABRG3, CRYBA4, AUNIP, HSD17B7, MAP2K3, TINAGL1, BACE1, RPLP1, IP6K2, GALNT6, CHIC1, AGAP3, NAMPT,
HMBS, IGF2BP1, VMA21, UPF3B, FBLIM1, AK9, FAHD1, CLINT1, HNRNPA1L3, CLP1

Decreased expression (127):
TBC1D10B, IL18, CASKIN1, CD44, ARMC3, MAP3K11, EDNRB, SLC25A53, TNFAIP2, MAPT, SPON1, UCHL3, DNAH9, YPEL2, CDC42EP2, SYT10, TAMALIN, AMDHD2, ARVCF, PDK2, SYNDIG1, MED8, RAB28, MRPS15, CCDC93,
POMGNT1, COL24A1, NUAK2, DPYS, ZNF783, AARS2, HYKK, SLC67A1, DNAAF8, LGALS9, GPX2, LRRC75B, USP6, COL16A1, CACNG4, SOX10, LPIN3, CBLN1, LYSMD1, HID1, PCDHGC3, TNFRSF18, NBPF10, SPDYE2, KBTBD12,
CRYAB, BTN3A2, FAM167B, MASP1, UQCRHL, RHOB, KCNH6, GLIPR1, PACRGL, MCF2, ABLIM3, IFIH1, GP6, DOC2B, NGFR, FECH, GCNT7, TSLIG3C, DIAPH2, FBP2, MAN1A2, ZBTB7C, PCDHA13, FSTL3, KCP,
FARSA, CALM1, DBNDD1, ALG5, SMAD7, FRMD4A, CCT4, PRH1, GALNT1, PHLDB3, HMGN5, TMEM92, LIN54, SLC10A7, NCEH1, GPR27, PLD1, DNAJC30, FOXH1, P4HA3, KLC1, NRDE2, PKNOX1, CRACR2B, PLD5,
CR1L, HIVEP3, GABRA2, TNNT2, CCDC172, ALG1, DCP1B, PLK4, NELL2, BCL6, FBRS, TIPRL, ATP6V0A1, OXR1, LIMD2, TCEAL3, MRNIP, TRIM4, CRACD, RNF217, CEP85, LTN1, EXD3, SLC38A5, DACH1,
ERVH48-1, NRXN2

Gene list: TMEM214
transmembrane protein 214.  (NCBI Entrez Gene Database, 54867)
